Ixazomib citrate_LOX-IMVI
Homo sapiens, Harmonizome dataset Tahoe Therapeutics Tahoe 100M Perturbation Atlas

Ixazomib citrate perturbation in LOX-IMVI cell line (Tahoe Therapeutics)

Set type: drug perturbation
Association: gene-drug perturbation associations by differential expression of gene following drug perturbation
Measurement: gene expression by RNA-seq

Increased expression (100):
- HSP90AA1 (heat shock protein 90 alpha family class A member 1)
- FTL (ferritin light chain)
- HSP90AB1 (heat shock protein 90 alpha family class B member 1)
- HSPA8 (heat shock protein family A (Hsp70) member 8)
- HSPH1 (heat shock protein family H (Hsp110) member 1)
- UBC (ubiquitin C)
- HSPA1A (heat shock protein family A (Hsp70) member 1A)
- PPP3CA (protein phosphatase 3 catalytic subunit alpha)
- HSPD1 (heat shock protein family D (Hsp60) member 1)
- MSN (moesin)
- APLP2 (amyloid beta precursor like protein 2)
- PPP1R15A (protein phosphatase 1 regulatory subunit 15A)
- EEF1G (eukaryotic translation elongation factor 1 gamma)
- BRD2 (bromodomain containing 2)
- PSMD14 (proteasome 26S subunit, non-ATPase 14)
- RND3 (Rho family GTPase 3)
- HSPB1 (heat shock protein family B (small) member 1)
- ANXA1 (annexin A1)
- TPM3 (tropomyosin 3)
- FXR1 (FMR1 autosomal homolog 1)
- RPS2 (ribosomal protein S2)
- EEF1A1 (eukaryotic translation elongation factor 1 alpha 1)
- VCP (valosin containing protein)
- DNAJA1 (DnaJ heat shock protein family (Hsp40) member A1)
- HSPA1B (heat shock protein family A (Hsp70) member 1B)
- MYH9 (myosin heavy chain 9)
- SERPINH1 (serpin family H member 1)
- NPM1 (nucleophosmin 1)
- MAP1B (microtubule associated protein 1B)
- DYNC1H1 (dynein cytoplasmic 1 heavy chain 1)
- ADAMTS1 (ADAM metallopeptidase with thrombospondin type 1 motif 1)
- CHORDC1 (cysteine and histidine rich domain containing 1)
- SQSTM1 (sequestosome 1)
- BAG3 (BAG cochaperone 3)
- PAPOLA (poly(A) polymerase alpha)
- PLK2 (polo like kinase 2)
- ERRFI1 (ERBB receptor feedback inhibitor 1)
- RPL3 (ribosomal protein L3)
- BNIP3 (BCL2 interacting protein 3)
- UBQLN1 (ubiquilin 1)
- DST (dystonin)
- CXCL8 (C-X-C motif chemokine ligand 8)
- UBR3 (ubiquitin protein ligase E3 component n-recognin 3)
- PSMA7 (proteasome 20S subunit alpha 7)
- PTGES3 (prostaglandin E synthase 3)
- RAD23B (RAD23 nucleotide excision repair protein B)
- HNRNPDL (heterogeneous nuclear ribonucleoprotein D like)
- PSMC6 (proteasome 26S subunit, ATPase 6)
- PSME4 (proteasome activator subunit 4)
- PSMD11 (proteasome 26S subunit, non-ATPase 11)
- RPS18 (ribosomal protein S18)
- SOD1 (superoxide dismutase 1)
- RSRC2 (arginine and serine rich coiled-coil 2)
- PNN (pinin, desmosome associated protein)
- HADHA (hydroxyacyl-CoA dehydrogenase trifunctional multienzyme complex subunit alpha)
- SRRM2 (serine/arginine repetitive matrix 2)
- PCBP2 (poly(rC) binding protein 2)
- PTPN1 (protein tyrosine phosphatase non-receptor type 1)
- PKIA (cAMP-dependent protein kinase inhibitor alpha)
- HSPA9 (heat shock protein family A (Hsp70) member 9)
- ABHD3 (abhydrolase domain containing 3, phospholipase)
- TAPBP (TAP binding protein)
- RPS3 (ribosomal protein S3)
- PSMD2 (proteasome 26S subunit ubiquitin receptor, non-ATPase 2)
- TMA7 (translation machinery associated 7 homolog)
- DNAJB1 (DnaJ heat shock protein family (Hsp40) member B1)
- PLAA (phospholipase A2 activating protein)
- CLU (clusterin)
- UBXN4 (UBX domain protein 4)
- TXNL1 (thioredoxin like 1)
- SLC2A3 (solute carrier family 2 member 3)
- PSMD1 (proteasome 26S subunit, non-ATPase 1)
- TAX1BP1 (Tax1 binding protein 1)
- RBM12 (RNA binding motif protein 12)
- MYL6 (myosin light chain 6)
- BHLHE40 (basic helix-loop-helix family member e40)
- GCLM (glutamate-cysteine ligase modifier subunit)
- JUN (Jun proto-oncogene, AP-1 transcription factor subunit)
- FLNA (filamin A)
- H1-2 (H1.2 linker histone, cluster member)
- PSMC4 (proteasome 26S subunit, ATPase 4)
- CASC3 (CASC3 exon junction complex subunit)
- FAM219A (family with sequence similarity 219 member A)
- SET (SET nuclear proto-oncogene)
- BCL6 (BCL6 transcription repressor)
- CD163L1 (CD163 molecule like 1)
- TCP1 (t-complex 1)
- KTN1 (kinectin 1)
- CCN2 (cellular communication network factor 2)
- SUGT1 (SGT1 assembly cochaperone of MIS12 kinetochore complex)
- HSPA4 (heat shock protein family A (Hsp70) member 4)
- CACYBP (calcyclin binding protein)
- RB1CC1 (RB1 inducible coiled-coil 1)
- KIF1B (kinesin family member 1B)
- CWF19L2 (CWF19 like cell cycle control factor 2)
- MMADHC (metabolism of cobalamin associated D)
- TMBIM6 (transmembrane BAX inhibitor motif containing 6)
- H1-4 (H1.4 linker histone, cluster member)
- EIF3A (eukaryotic translation initiation factor 3 subunit A)
- RGS2 (regulator of G protein signaling 2)

Decreased expression (100):
VIM, GAPDH, TMSB10, TPT1, PTMA, GPC6, ACTG1, RPL23, RPLP1, MT2A, AHNAK, PLEKHA5, RPS24, EFNA5, ERO1A, DTNA, WSB1, CALM1, YWHAZ, NALF1, PABPC1, SLC8A1, RPL35A, CDK6, EXT1,
FNDC3B, RPS25, UGCG, RPLP0, PDE4D, HMGA1, RPL36A, RPLP2, VCL, PTK2, MMP12, SIPA1L3, RPS13, KIAA1549L, GNAS, ACTR2, STC1, ANXA2, CDH13, RPS8, PKM, LIMS1, TPM4, NF1, RUNX1,
VDAC1, AKAP12, PTPRG, LIMCH1, ADAMTS6, BTG1, RPL12, PRKG1, SAMD3, TM4SF1, NUCKS1, PARD3, PHACTR1, KIAA1217, LPP, RPL38, RAD21, TMEM123, TRIO, RPS23, RPL31, KPNB1, RBMS3, PGK1, RPS19,
APBB2, HMGA2, ARPC2, RPS27A, RTN4, RPL7A, FOXP1, USP34, RPL34, RPS16, RBMS1, DLG1, HSPA5, SDCCAG8, IER3, RPL8, IMMP2L, CD44, CFAP251, NTM, NAP1L1, LRRFIP1, RPL37A, SBF2, NAV1
